Organism: Homo sapiens
Source: Enrichr library LINCS L1000 Chem Pert
Set type: genes differentially expressed after treatment with a drug or compound
Resource: https://clue.io/

Up-regulated or higher (63):
- ADAM10 (ADAM metallopeptidase domain 10)
- ASS1 (argininosuccinate synthase 1)
- ATP13A1 (ATPase 13A1)
- ATXN1 (ataxin 1)
- CASKIN2 (CASK interacting protein 2)
- CCDC25 (coiled-coil domain containing 25)
- CCL17 (C-C motif chemokine ligand 17)
- CD40 (CD40 molecule)
- COX7C (cytochrome c oxidase subunit 7C)
- CUEDC1 (CUE domain containing 1)
- CYP2J2 (cytochrome P450 family 2 subfamily J member 2)
- DPY19L2P2 (DPY19L2 pseudogene 2)
- EDA2R (ectodysplasin A2 receptor)
- ERC2 (ELKS/RAB6-interacting/CAST family member 2)
- EVA1B (eva-1 homolog B)
- FOXM1 (forkhead box M1)
- GSTZ1 (glutathione S-transferase zeta 1)
- HADHA (hydroxyacyl-CoA dehydrogenase trifunctional multienzyme complex subunit alpha)
- HDGFL3 (HDGF like 3)
- HERC6 (HECT and RLD domain containing E3 ubiquitin protein ligase family member 6)
- HHLA1 (HHLA1 neighbor of OC90)
- IFNGR1 (interferon gamma receptor 1)
- KHSRP (KH-type splicing regulatory protein)
- MPC2 (mitochondrial pyruvate carrier 2)
- MSX1 (msh homeobox 1)
- NALF2 (NALCN channel auxiliary factor 2)
- NOP14-AS1 (NOP14 antisense RNA 1)
- NPAS2 (neuronal PAS domain protein 2)
- NPM1 (nucleophosmin 1)
- NPM3 (nucleophosmin/nucleoplasmin 3)
- NQO2 (N-ribosyldihydronicotinamide:quinone dehydrogenase 2)
- NRG1 (neuregulin 1)
- PLCB3 (phospholipase C beta 3)
- PLSCR2 (phospholipid scramblase 2)
- PLXDC1 (plexin domain containing 1)
- PLXNA1 (plexin A1)
- PODXL (podocalyxin like)
- POLR3F (RNA polymerase III subunit F)
- PRX (periaxin)
- PTK2B (protein tyrosine kinase 2 beta)
- RFX1 (regulatory factor X1)
- RGS5 (regulator of G protein signaling 5)
- RNASEH2A (ribonuclease H2 subunit A)
- RPIA (ribose 5-phosphate isomerase A)
- RPL18 (ribosomal protein L18)
- RPL31 (ribosomal protein L31)
- RSU1 (Ras suppressor protein 1)
- SIKE1 (suppressor of IKBKE 1)
- SLC1A4 (solute carrier family 1 member 4)
- SLC22A1 (solute carrier family 22 member 1)
- SLC29A1 (solute carrier family 29 member 1 (Augustine blood group))
- SLC3A2 (solute carrier family 3 member 2)
- SNAPC3 (small nuclear RNA activating complex polypeptide 3)
- SNX6 (sorting nexin 6)
- SPPL2B (signal peptide peptidase like 2B)
- SRC (SRC proto-oncogene, non-receptor tyrosine kinase)
- SRGN (serglycin)
- SSTR3 (somatostatin receptor 3)
- TAF6 (TATA-box binding protein associated factor 6)
- TBX2 (T-box transcription factor 2)
- TMED10 (transmembrane p24 trafficking protein 10)
- USP22 (ubiquitin specific peptidase 22)
- VCAM1 (vascular cell adhesion molecule 1)

Down-regulated or lower (82):
FHL1, DVL2, GTF3C2, FUS, BHLHE40, DLEC1, CCDC144A, CENPC, CCR9, GRM2, ATP2C1, DMAC2, BZW1, GAP43, PTPRF, AP3S2, ERAP1, ITFG2, ARL6IP1, CHRNG, CCL18, ARHGAP33, CA4, ZNF287, EPHA3,
BSPRY, LDAH, IL1R1, GYS1, HFE, CAPN10, ARHGAP35, HDAC6, AKR1B1, PLPP1, ITGA2B, ATXN2L, ARHGAP19, ANXA11, COL4A3, STK38, TBC1D1, CLN8, ITPK1, SFTPB, ADM, CTTN, IQGAP1, CARMIL1, ADCY9,
PYY, ANAPC5, FUBP1, LRRC15, EML3, FAM149B1, CHMP6, CALY, JPT2, CD44, CENPS, ARHGAP25, ALG12, GJB3, EHMT1, ARHGAP22, HNRNPAB, ALX3, CHP2, EN1, AMACR, CACNB1, CDC42EP4, AGL, KIR3DL1,
AURKA, EIF2B3, SH3BP5, ACSBG1, APBB2, CHMP1B, ASIC2

Gene set: CPC006 NCIH2073 6H-BRD-K57080016-80.0
